Mianserin-116 mg/kg in Corn Oil-Rat-Heart-3d
Rattus norvegicus, Enrichr library DrugMatrix

Set type: genes differentially expressed in rat or human cells and tissues after a compound
Resource: https://ntp.niehs.nih.gov/drugmatrix/

Up-regulated or higher (289):
Ugp2, Dhrs7c, Ndufa10l1, Mfge8, Cox7b, Actn2, Fam107a, Pln, Fhl2, Fbh1, Prodh1, Lamb2, Tsc22d1, Hcfc1r1, Trim72, Dnpep, Resf1, Hspb7, Wbp1l, Sert1, Casq2, Plat, Nfe2l1, Dync1li2, Ndufb11,
Khk, Cox8b, Sertad1, Luc7l2, Rnf10, Trim63, S100a16, Ppp1ca, Gabarap, Tuba1b, Degs1, Park7, Obscn, Mif, Brd2, Vegfb, Iqsec2, Pabir1, Itgb1, Gadd45a, Lama4, Dus1l, Ckm, Gatad2b, Ndufs2,
Atp5f1c, Serf2, Rhoc, Acta2, Klhl24, Sars1, Fam162a, Bsg, Tmem252, Rela, Tpm1, Tob2, Fabp4, Gfpt2, Smad5, Cstb, Arf4, Hccs, Cfl1, Lamp1, Acads, Plekhg5, Cd63, Cox19, Popdc2,
Cox5a, Ccng1, Cd74, Tpt1, Maf1, Ldaf1, Myl3, Mag, Cdkn1a, Slpi, Immt, Psmd11, Eif4a1, Klf9, Egln3, Mtx2, Glod5, Ndfip1, Rgs5, Ctsd, Anapc5, Atp5f1d, Swi5, Mdh1, Stk10,
Lmcd1, Tmcc2, Pgm2, Mrps14, Ybx1, Tmem126a, Alas1, Ctdsp1, Adprhl1, Lgals1, Tnnt2, Csrp3, Etfb, Cox6a2, Fxr2, Sulf2, Fth1, Nptxr, Casq1, Dnlz, Prph, Lamtor2, Psmb4, Ube2g2, Prdx2,
Prkar1a, Fbxo6, Atf3, Apoe, Mapk8ip1, Vps29, Col4a1, Uqcrh, Dohh, Ivd, Arhgef7, Ptp4a3, Slc6a8, Sgcb, Slc25a36, Mrps35, Rpl35a, Ldhal1, Fam120a, Snrnp200, Ifrd1, Cnn3, Habp4, Herpud1, Vegfa,
Rd3l, Ucp2, Btg2, Irf7, Tgm2, Hrc, Prdx1, Ubl3, Penk, Acat1, Rnf130, Prelid1, Per1, Mbd3, Rpl6, Pnpla2, Pitpnb, Lamb1, Acss2, Glul, Mrpl10, Hspb8, Ctla2a, Ndufs6, Pkp2,
Rnasek, Enc1, Mrpl16, Mcrip2, Atp5mf, Cavin3, Ramp2, Tnni3, Hadh, Mtch2, Lyz2, Ctsf, Laptm4b, Htra3, Apol9a, Pdk4, Rpl32, Hipk2, Nek9, Csrp1, Depp1, Txnip, Mybpc3, Rps20, Bag3,
Ccnd2, Slc4a1ap, Inpp5a, Scn1b, Fos, Cox14, Myadm, Adamts1, Glrx3, Pdia3, Spink8, Rarres2, Macrod1, Flna, Ndufv2, Gpc1, Col6a3, Junb, Tgoln2, Chpt1, Fgl2, Dpp7, Tagln2, Got2, Clu,
Kcnk3, Chst10, Nisch, Tacr1, Egr1, Nlgn2, Nnt, Cisd1, Postn, Vps51, Pde4dip, Atp6v1c1, Ndufs7, P2rx5, Timp4, Arl8b, Ccn2, Trib1, Zfp36, Dot1l, Tcea3, Rpl29, Abra, Mrpl42, Xirp1,
Uqcc2, Mgp, Cebpd, Akt2, Fermt2, Lgals3, Ltbp4, Prcc, Ppp1r3c, Eif5, Fmc1, Ppp2cb, Palm2akap2, Hspa8, Wbp2, Higd2a, Msrb1, Zfp638, Ybx3, Chchd3, Lrp1, Rrad, S100a1, Ghdc, Ifngr1,
Plbd2, Tnfrsf12a, Rps17, Atp5mc3, Rpl12, Pdk1, Mrps5, Rrbp1, Ttc1, Fbxw5, Pdlim3, Ncln, Pecr, Ehd4

Down-regulated or lower (311):
Acadl, Acadm, Acadvl, Acox1, Acta1, Actr10, Adora3, Agl, Agrn, Ahdc1, Aifm1, Akr1a1, Akr1b1, Alas2, Ankrd10, Anp32e, Ap1s2, Apln, Apoo, Arl2bp, Atic, Atp1b1, Atp5f1a, Atp5mc1, Atp5mc2,
Atp5pb, Atp5po, Babam2, Baiap2, Banf1, Bcas2, Bola3, Bpnt1, Bri3, Btbd1, Bud31, Bzw1, Bzw2, C13h1orf115, C17h6orf62-ps1, C1qbp, Calm2, Calm3, Cav1, Ccdc141, Ccdc47, Cd1d1, Cd36, Cd48, Cdc42,
Cdk19, Cdkn2c, Chmp5, Churc1, Ciapin1, Clpx, Coa5, Col4a5, Copa, Coq10a, Coq3, Coq9, Cox15, Cox18, Cpd, Cpt1b, Cryab, Cs, Csde1, Cxxc5, Cycs, Cyp51, Dcph1, Dcxr, Ddx27,
Dek, Dennd5a, Dhrs11, Dlat, Dlc1, Dmac1, Dock9, Dsp, Dstn, Dusp7, Dynll1, Dyrk2, Ece1, Echs1, Eci3, Eif2s1, Emc6, Fam53a, Fblim1, Fez2, Fhl1, Fuom, G0s2, Gask1b, Gbe1,
Gdi2, Gfm1, Gipc2, Gja1, Glmp, Golga7, Gtf2h5, Gypc, Hadhb, Hibadh, Hip1r, Hmgn3, Hnrnpa1, Hnrnpf, Hnrnpk, Hnrnpm, Hopx, Hprt1, Hspa5, Hspb6, Hspe1, Iars1, Ibsp, Id2, Id3,
Igfbp5, Ilk, Irf9, Itga7, Itgb1bp2, Itpa, Jade1, Jtb, Jup, Kansl2, Kcna2, Klc1, Klhl41, Pnp, Kmt2b, Kti12, Lamp2, Ldb3, Ldha, Lmod2, LOC685548, LOC690109, Lum, Map2k1, Mat2b,
Mccc1, Mfn2, Mgat3, Micos10, Mims1, Mlip, Mmp15, Mpc1, Mrfap1, Mrpl15, Mrpl17, Mrpl18, Mrpl28, Mrpl50, Mrps30, Msl2, Mtm1, Nae1, Ndufa3, Ndufa5, Ndufaf3, Ndufaf8, Nedd4, Nedd8, Nexn,
Cbfb, Nme1, Nme2, Npm1, Obscn, Ola1, Pacc1, Parl, Pcca, Pccb, Pcmtd2, Pcolce, Pcsk6, Pdp1, Pgam1, Pgap6, Pgk1, Phb2, Phldb1, Pkig, Pklr, Plk2, Plpp3, Pmpca, Pnrc2,
Pole4, Popdc1, Ppa1, Ppif, Ppm1b, Ppp1cb, Ppp1r18, Ppp2ca, Ppp2r1b, Prps1, Psma1, Psma5, Psma6, Psmb3, Psmb7, Psmc1, Psmd2, Psme1, Ptcd3, Pyroxd2, Rab11a, Rab11b, Rab21, Rack1, Rbpms2,
Rcan2, Rere, Retsat, RGD1561181, Rheb, Rhot1, Rmnd5a, Rnase4, Rnf7, Rnpep, Rock2, Rpl10, Rpl10a, Rpl23, Rpl39, Rps15, Rps19, Rps3a, Rps6, Rrp7a, RT1-Da, Rtn1, Samm50, Sdcbp, Sdhd,
Sec11a, Selenop, Sf3b2, Sh3bgr, Shmt2, Slain2, Slc25a3, Slc25a4, Sln, Smim7, Snrnp27, Snrpel1, Snx33, Snx5, Sod2, Sorbs2, Sox18, Sparc, Sparcl1, Sptbn1, St3gal6, Stard7, Sub1, Suclg1, Sypl1,
Tcf4, Tcp1, Tfrc, Thada, Timm10, Timm17a, Tjp1, Tln2, Tmed2, Tmed9, Tmem14c, Tmem256, Tmem38a, Tmem65, Tnni3k, Tomm22, Trappc5, Trim5, Triobp, Tsc22d4, Tspan3, Tubb4b, Txn1, Ube2b, Uqcrc2,
Urod, Use1, Uso1, Usp5, Vdac2, Wdr13, Wsb2, Xpo7, Ywhah, Zfp36l1, Zfx
